Organism: Homo sapiens
Source: Enrichr library LINCS L1000 Chem Pert
Set type: genes differentially expressed after treatment with a drug or compound
Resource: https://clue.io/

Up-regulated or higher (20):
ALDH6A1, APOC4, ARFIP1, ARMCX6, ARMH3, ASGR2, ATP2B1, ATP6V0E1, ATRX, B4GALT3, BBS4, BRCA2, CHERP, EIF5B, FRZB, FUT9, LHX2, MTMR1, PCM1, RAP1GAP

Down-regulated or lower (18):
ADAMTS7, ANAPC5, ARID4B, ATF1, CALU, CCL17, CCND1, CD84, CUL4B, DMWD, HAVCR1, HFE, HNRNPH3, IGF1R, NALF2, NPHS1, PRPF18, YME1L1

Gene set: CPC005 PC3 24H-fluorometholone-10.0
